Organism: Homo sapiens
Source: Harmonizome dataset Carcinogenome Chemical Perturbation Carcinogenicity Signatures
Set type: small molecule perturbation
Association: gene-small molecule perturbation associations by differential expression of gene following small molecule perturbation
Measurement: gene expression by L1000 assay

Increased expression (67):
E2F2 MAP7 ATP11B JADE2 LCN2 EGF C2CD2 ADGRE5 HERC6 BZW2 DYNLT3 MLLT11 PRR15L CIAO3 PNKP RELB ABCC5 CGRRF1 KLHL9 IKBKE USP6NL GATA3 TIAM1 SIRT3 PSMG2
AXIN1 CD79B TPD52L2 CHN1 EPHA3 COMP DBH ADARB2 IKZF1 JMJD4 CLDN4 DCAF13 DMTF1 BLK HLA-DRA NOD1 RAB4A GFI1 TPD52L1 RAB31 S100G ACSM1 LDAF1 ASCC3 INSL4
PHOX2A ARHGEF1 SUGCT CEACAM4 NUDT9 CYCS IL12RB1 S1PR4 CACNB4 RRS1 RAG2 EIF3H EPN3 GPR22 ZNF589 GALE LOC122526780

Decreased expression (42):
- KDM3A (lysine demethylase 3A)
- FGFR4 (fibroblast growth factor receptor 4)
- YME1L1 (YME1 like 1 ATPase)
- TLR4 (toll like receptor 4)
- MAPK13 (mitogen-activated protein kinase 13)
- ERBB2 (erb-b2 receptor tyrosine kinase 2)
- DNAJA3 (DnaJ heat shock protein family (Hsp40) member A3)
- CNDP2 (carnosine dipeptidase 2)
- PPP2R3C (protein phosphatase 2 regulatory subunit B''gamma)
- LDHD (lactate dehydrogenase D)
- TARBP1 (tRNA guanosine 2 -O-methyltransferase TARBP1)
- NUP93 (nucleoporin 93)
- CHMP4B (charged multivesicular body protein 4B)
- HSD17B11 (hydroxysteroid 17-beta dehydrogenase 11)
- HAT1 (histone acetyltransferase 1)
- MAP4K4 (mitogen-activated protein kinase kinase kinase kinase 4)
- B4GAT1 (beta-1,4-glucuronyltransferase 1)
- SLC7A5 (solute carrier family 7 member 5)
- ZNF586 (zinc finger protein 586)
- BUB1B (BUB1 mitotic checkpoint serine/threonine kinase B)
- CYP2J2 (cytochrome P450 family 2 subfamily J member 2)
- CASP7 (caspase 7)
- VPS33A (VPS33A core subunit of CORVET and HOPS complexes)
- RRP12 (ribosomal RNA processing 12 homolog)
- NEO1 (neogenin 1)
- ABI1 (abl interactor 1)
- OXA1L (OXA1L mitochondrial inner membrane insertase)
- TLCD3A (TLC domain containing 3A)
- GPR65 (G protein-coupled receptor 65)
- NID1 (nidogen 1)
- DNAJB6 (DnaJ heat shock protein family (Hsp40) member B6)
- ZNF106 (zinc finger protein 106)
- HMG20B (high mobility group 20B)
- HLX (H2.0 like homeobox)
- PMVK (phosphomevalonate kinase)
- FIS1 (fission, mitochondrial 1)
- TOR4A (torsin family 4 member A)
- HCAR3 (hydroxycarboxylic acid receptor 3)
- CHST15 (carbohydrate sulfotransferase 15)
- CIB1 (calcium and integrin binding 1)
- IPO4 (importin 4)
- RASAL2 (RAS protein activator like 2)

Set: CRCGN010_HEPG2_24H:G20
pirinixic-acid 20.0 um perturbation at 24 h in HEPG2 (Carcinogenome)
